# niflumic acid-2399

Organism: Homo sapiens
Source: Harmonizome dataset CMAP Signatures of Differentially Expressed Genes for Small Molecules
Set type: small molecule perturbation
Association: gene-small molecule associations by differential expression of gene following small molecule perturbation
Measurement: gene expression by microarray

Increased expression (97):
- PMFBP1 (polyamine modulated factor 1 binding protein 1)
- DAG1 (dystroglycan 1)
- FCGR2C (Fc gamma receptor IIc (gene/pseudogene))
- SS18 (SS18 subunit of BAF chromatin remodeling complex)
- CDKAL1 (CDKAL1 threonylcarbamoyladenosine tRNA methylthiotransferase)
- OR1D2 (olfactory receptor family 1 subfamily D member 2)
- EDA (ectodysplasin A)
- LRRC8B (leucine rich repeat containing 8 VRAC subunit B)
- RHBDF1 (rhomboid 5 homolog 1)
- RAB13 (RAB13, member RAS oncogene family)
- MATCAP2 (microtubule associated tyrosine carboxypeptidase 2)
- FRZB (frizzled related protein)
- MVD (mevalonate diphosphate decarboxylase)
- LGR5 (leucine rich repeat containing G protein-coupled receptor 5)
- CYB561 (cytochrome b561)
- PDLIM5 (PDZ and LIM domain 5)
- RAB3D (RAB3D, member RAS oncogene family)
- TAPBP (TAP binding protein)
- LRCH4 (leucine rich repeats and calponin homology domain containing 4)
- OVGP1 (oviductal glycoprotein 1)
- CXCL13 (C-X-C motif chemokine ligand 13)
- CALD1 (caldesmon 1)
- PI4K2A (phosphatidylinositol 4-kinase type 2 alpha)
- PBXIP1 (PBX homeobox interacting protein 1)
- SAFB (scaffold attachment factor B)
- SP4 (Sp4 transcription factor)
- RRN3P1 (RRN3 pseudogene 1)
- MAPK7 (mitogen-activated protein kinase 7)
- INE1 (inactivation escape 1)
- PRRG2 (proline rich and Gla domain 2)
- IGF2BP2 (insulin like growth factor 2 mRNA binding protein 2)
- KALRN (kalirin RhoGEF kinase)
- SRD5A1 (steroid 5 alpha-reductase 1)
- PTAFR (platelet activating factor receptor)
- ZNF500 (zinc finger protein 500)
- PDLIM2 (PDZ and LIM domain 2)
- PTGDS (prostaglandin D2 synthase)
- SOCS3 (suppressor of cytokine signaling 3)
- PML (PML nuclear body scaffold)
- SRPK2 (SRSF protein kinase 2)
- RAD54B (RAD54 homolog B)
- RAB3IL1 (RAB3A interacting protein like 1)
- SULT1A2 (sulfotransferase family 1A member 2)
- MMP25 (matrix metallopeptidase 25)
- CALB1 (calbindin 1)
- CD300C (CD300c molecule)
- LILRA1 (leukocyte immunoglobulin like receptor A1)
- NBR2 (neighbor of BRCA1 lncRNA 2)
- RGS3 (regulator of G protein signaling 3)
- AGRN (agrin)
- HTR4 (5-hydroxytryptamine receptor 4)
- PRKCA (protein kinase C alpha)
- IQSEC1 (IQ motif and Sec7 domain ArfGEF 1)
- H6PD (hexose-6-phosphate dehydrogenase/glucose 1-dehydrogenase)
- HSD3B1 (hydroxy-delta-5-steroid dehydrogenase, 3 beta- and steroid delta-isomerase 1)
- CEACAM3 (CEA cell adhesion molecule 3)
- NR4A1 (nuclear receptor subfamily 4 group A member 1)
- ICA1 (islet cell autoantigen 1)
- CCDC69 (coiled-coil domain containing 69)
- ASIC4 (acid sensing ion channel subunit family member 4)
- TCP10L3 (t-complex 10 like 3 (pseudogene))
- UGCG (UDP-glucose ceramide glucosyltransferase)
- KIT (KIT proto-oncogene, receptor tyrosine kinase)
- PPP2R3B (protein phosphatase 2 regulatory subunit B''beta)
- SLC35C1 (solute carrier family 35 member C1)
- KLHL22 (kelch like family member 22)
- RIMS3 (regulating synaptic membrane exocytosis 3)
- ICAM1 (intercellular adhesion molecule 1)
- CD58 (CD58 molecule)
- CDKN1A (cyclin dependent kinase inhibitor 1A)
- RBPMS (RNA binding protein, mRNA processing factor)
- TRPS1 (transcriptional repressor GATA binding 1)
- AVPR1B (arginine vasopressin receptor 1B)
- HCRT (hypocretin neuropeptide precursor)
- SLC19A1 (solute carrier family 19 member 1)
- PGGT1B (protein geranylgeranyltransferase type I subunit beta)
- HSD17B8 (hydroxysteroid 17-beta dehydrogenase 8)
- DDX43 (DEAD-box helicase 43)
- KRT19P2 (keratin 19 pseudogene 2)
- GAREM1 (GRB2 associated regulator of MAPK1 subtype 1)
- MIOS (meiosis regulator for oocyte development)
- F12 (coagulation factor XII)
- CARD14 (caspase recruitment domain family member 14)
- DOCK6 (dedicator of cytokinesis 6)
- UBXN1 (UBX domain protein 1)
- RO60 (Ro60, Y RNA binding protein)
- MICOS10P1 (MICOS10 pseudogene 1)
- CACFD1 (calcium channel flower domain containing 1)
- ALDH3B1 (aldehyde dehydrogenase 3 family member B1)
- IL27RA (interleukin 27 receptor subunit alpha)
- FOLH1 (folate hydrolase 1)
- OAZ3 (ornithine decarboxylase antizyme 3)
- SULT2B1 (sulfotransferase family 2B member 1)
- KCNAB1 (potassium voltage-gated channel subfamily A regulatory beta subunit 1)
- SFI1 (SFI1 centrin binding protein)
- COL9A2 (collagen type IX alpha 2 chain)
- HOXA1 (homeobox A1)

Decreased expression (99):
- MAP4K3 (mitogen-activated protein kinase kinase kinase kinase 3)
- DAPP1 (dual adaptor of phosphotyrosine and 3-phosphoinositides 1)
- LRP5 (LDL receptor related protein 5)
- SLC22A14 (solute carrier family 22 member 14)
- CCL2 (C-C motif chemokine ligand 2)
- TRPV1 (transient receptor potential cation channel subfamily V member 1)
- ZNF253 (zinc finger protein 253)
- TMUB2 (transmembrane and ubiquitin like domain containing 2)
- NPFFR1 (neuropeptide FF receptor 1)
- TAF1A (TATA-box binding protein associated factor, RNA polymerase I subunit A)
- BAMBI (BMP and activin membrane bound inhibitor)
- BBC3 (BCL2 binding component 3)
- SMA4
- MUL1 (mitochondrial E3 ubiquitin protein ligase 1)
- FLCN (folliculin)
- FURIN (furin, paired basic amino acid cleaving enzyme)
- WDR13 (WD repeat domain 13)
- TLCD3A (TLC domain containing 3A)
- ZNF324 (zinc finger protein 324)
- POM121 (POM121 transmembrane nucleoporin)
- ZNF134 (zinc finger protein 134)
- CYP20A1 (cytochrome P450 family 20 subfamily A member 1)
- FAM50B (family with sequence similarity 50 member B)
- SNAPC2 (small nuclear RNA activating complex polypeptide 2)
- LTBP2 (latent transforming growth factor beta binding protein 2)
- PLCB3 (phospholipase C beta 3)
- MFHAS1 (multifunctional ROCO family signaling regulator 1)
- ANO10 (anoctamin 10)
- GSTZ1 (glutathione S-transferase zeta 1)
- STIMATE (STIM activating enhancer)
- ABCA5 (ATP binding cassette subfamily A member 5)
- KIF20A (kinesin family member 20A)
- GRPR (gastrin releasing peptide receptor)
- TESK2 (testis associated actin remodelling kinase 2)
- SLC44A1 (solute carrier family 44 member 1)
- BAHCC1 (BAH domain and coiled-coil containing 1)
- SETD1A (SET domain containing 1A, histone lysine methyltransferase)
- IRF7 (interferon regulatory factor 7)
- NECAB3 (N-terminal EF-hand calcium binding protein 3)
- ZNF280D (zinc finger protein 280D)
- NDST2 (N-deacetylase and N-sulfotransferase 2)
- TMOD3 (tropomodulin 3)
- CST3 (cystatin C)
- CAPN5 (calpain 5)
- CXCL2 (C-X-C motif chemokine ligand 2)
- GALK1 (galactokinase 1)
- ATP8B2 (ATPase phospholipid transporting 8B2)
- MPDU1 (mannose-P-dolichol utilization defect 1)
- STXBP1 (syntaxin binding protein 1)
- SULT1B1 (sulfotransferase family 1B member 1)
- MOCOS (molybdenum cofactor sulfurase)
- ZNF276 (zinc finger protein 276)
- ASPSCR1 (ASPSCR1 tether for SLC2A4, UBX domain containing)
- TRMT2A (tRNA methyltransferase 2A)
- MED9 (mediator complex subunit 9)
- CCDC85C (coiled-coil domain containing 85C)
- ST3GAL1 (ST3 beta-galactoside alpha-2,3-sialyltransferase 1)
- AHDC1 (AT-hook DNA binding motif containing 1)
- SCD5 (stearoyl-CoA desaturase 5)
- INF2 (inverted formin 2)
- ZNF747 (zinc finger protein 747)
- S1PR4 (sphingosine-1-phosphate receptor 4)
- USP19 (ubiquitin specific peptidase 19)
- H2BC6 (H2B clustered histone 6)
- ERN2 (endoplasmic reticulum to nucleus signaling 2)
- CDA (cytidine deaminase)
- MAGEF1 (MAGE family member F1)
- TUT1 (terminal uridylyl transferase 1, U6 snRNA-specific)
- SCAI (suppressor of cancer cell invasion)
- TUBA3D (tubulin alpha 3d)
- VPS37B (VPS37B subunit of ESCRT-I)
- LDAF1 (lipid droplet assembly factor 1)
- PODXL2 (podocalyxin like 2)
- ADAMTS1 (ADAM metallopeptidase with thrombospondin type 1 motif 1)
- POLM (DNA polymerase mu)
- PDZD7 (PDZ domain containing 7)
- POLR3D (RNA polymerase III subunit D)
- FGL1 (fibrinogen like 1)
- PPP1R3C (protein phosphatase 1 regulatory subunit 3C)
- SYNJ2BP (synaptojanin 2 binding protein)
- LMBR1L (limb development membrane protein 1 like)
- ZNF493 (zinc finger protein 493)
- ZNF696 (zinc finger protein 696)
- CDK6 (cyclin dependent kinase 6)
- LRCH3 (leucine rich repeats and calponin homology domain containing 3)
- NOL10 (nucleolar protein 10)
- BHLHE41 (basic helix-loop-helix family member e41)
- DDN (dendrin)
- LLGL2 (LLGL scribble cell polarity complex component 2)
- ZNF428 (zinc finger protein 428)
- TUBA3C (tubulin alpha 3c)
- AOAH (acyloxyacyl hydrolase)
- C1orf159 (chromosome 1 open reading frame 159)
- MICA (MHC class I polypeptide-related sequence A)
- C1orf105 (chromosome 1 open reading frame 105)
- METTL16 (methyltransferase 16, RNA N6-adenosine)
- RELB (RELB proto-oncogene, NF-kB subunit)
- RAB33B (RAB33B, member RAS oncogene family)
- PARG (poly(ADP-ribose) glycohydrolase)
